Organism: Homo sapiens
Source: Harmonizome dataset DeepCoverMOA Drug Mechanisms of Action
Set type: drug perturbation
Association: gene-small molecule associations by differential expression of gene following small molecule perturbation
Measurement: protein expression by mass spectrometry

High expression (100):
C14orf93, GRHL1, PER2, SGSH, SPTBN5, COL6A6, ZBTB38, PIP, JPT1, CYP51A1, LYPLA2, ATXN2, C6orf62, ABCC3, TMEM39B, PRELID3B, SUPT3H, ZNF888, TRMO, TMEM9B, PARP16, NOS3, HMGB2, H3C1, NFE2L2,
ELOVL6, MID1IP1, PWWP2B, USP12, UBE2J2, ZNF746, CHRNA5, SMO, LAMA3, SLC3A2, EIF5A2, PIMREG, DOLK, STC2, TECR, PROS1, SPPL2A, B4GALT4, ZCCHC24, DNASE1L1, FOXJ2, TNFRSF12A, FDFT1, DCAF15, MICOS10,
SPCS1, DEGS1, MTFP1, GAS6, ALPK1, CMC4, GNAZ, AGAP1, ZFP36, FBXL2, ATP8B1, ABHD2, GPRC5A, GNG5, AZGP1, ARMH3, PFDN1, ZNF480, ZNF544, FAAH2, PPP3CC, ERCC6, TM2D3, MARCHF7, DALRD3,
S100A10, HEMK2, ALG14, TMEM129, DCLRE1C, ZNF14, NOPCHAP1, NIPA1, POLR1H, ATXN7, CPA4, AREG, LAMTOR1, CARD8, TIMM10B, C2CD3, NKAP, LIN37, MKNK2, C1orf50, MCFD2, POLH, COMMD5, PDLIM3, HSPA1L

Low expression (100):
ACTBL2, DBNL, DNAH5, PIM1, FGFR2, CNNM1, CCDC73, HEXD, LRRC58, SP140, GJC1, MTRF1, HEMK1, RNF145, PROSER3, TRAK2, KMT2B, CENPI, DISP2, NR1D2, FBXO10, TMEM65, TPM4, PEX26, ASB1,
PRF1, MED10, SH2B3, OGFOD3, BORCS5, ANKRD12, GALNT13, SLC49A4, CMC1, HMGCR, DIPK1B, NOTCH3, CACNB3, FZD1, SUSD1, TDRD9, ANKRD13B, KDELR1, FAM117B, NAT1, ZGRF1, CCDC91, ZBTB45, DXO, BLOC1S6,
CEP44, RNF115, C2orf72, ZDHHC2, HMBOX1, CBR3, KMT2E, ZNF394, KHK, ZKSCAN2, KIAA0513, B4GALNT1, SH3RF2, FBXW8, FJX1, SLC12A8, B3GNT3, BMP1, ZNF200, MRPL32, NOL3, AGPAT1, DNAH14, MCOLN3, FAM89A,
NEIL1, RUFY3, TENT5A, HRH1, PLEKHG5, CXXC5, TNFAIP1, CLTCL1, PALB2, CDK18, TSPYL2, DPY30, HOXB4, ANXA1, TSPAN9, TSPAN3, DHDDS, CHRD, ARHGAP22, KCNK1, GTF2A1, MYH6, EI24, BDH2, CLTA

Gene list: Tezacaftor
Link: https://pubchem.ncbi.nlm.nih.gov/compound/46199646
